# GSE181492 1 V 0 CHRYSIN HUMAN

Organism: Homo sapiens
Source: Enrichr library RummaGEO DrugPerturbations 2025
Set type: genes differentially expressed after treatment with a drug or compound
Resource: https://rummageo.com/

Up-regulated or higher (50):
- ABCC3 (ATP binding cassette subfamily C member 3)
- AK6 (adenylate kinase 6)
- CCDC92 (coiled-coil domain containing 92)
- CFP (complement factor properdin)
- DCUN1D3 (defective in cullin neddylation 1 domain containing 3)
- DDB2 (damage specific DNA binding protein 2)
- DNHD1 (dynein heavy chain domain 1)
- DUSP2 (dual specificity phosphatase 2)
- DUSP5 (dual specificity phosphatase 5)
- DUSP6 (dual specificity phosphatase 6)
- EPHA2 (EPH receptor A2)
- FAM120AOS (family with sequence similarity 120 member A opposite strand)
- FCGBP (Fc gamma binding protein)
- FRMPD2 (FERM and PDZ domain containing 2)
- FZD7 (frizzled class receptor 7)
- GAA (alpha glucosidase)
- HOMEZ (homeobox and leucine zipper encoding)
- IER2 (immediate early response 2)
- IER5 (immediate early response 5)
- IFITM10 (interferon induced transmembrane protein 10)
- KCNJ14 (potassium inwardly rectifying channel subfamily J member 14)
- LTA (lymphotoxin alpha)
- MAFB (MAF bZIP transcription factor B)
- MKNK2 (MAPK interacting serine/threonine kinase 2)
- NKX3-1 (NK3 homeobox 1)
- NLRP9 (NLR family pyrin domain containing 9)
- NT5DC3 (5'-nucleotidase domain containing 3)
- PHLDA1 (pleckstrin homology like domain family A member 1)
- PHYHD1 (phytanoyl-CoA dioxygenase domain containing 1)
- PIM2 (Pim-2 proto-oncogene, serine/threonine kinase)
- PMAIP1 (phorbol-12-myristate-13-acetate-induced protein 1)
- PNPLA4 (patatin like domain 4, phospholipase and triacylglycerol lipase)
- POU5F1B (POU class 5 homeobox 1B)
- PRSS57 (serine protease 57)
- RAB25 (RAB25, member RAS oncogene family)
- RABL2A (RAB, member of RAS oncogene family like 2A)
- RHBDF2 (rhomboid 5 homolog 2)
- RUMY1 (regulator of UNG2 and MKLN1 interacting yippee protein 1)
- SPRED2 (sprouty related EVH1 domain containing 2)
- THSD4 (thrombospondin type 1 domain containing 4)
- TMEM158 (transmembrane protein 158)
- TMEM231 (transmembrane protein 231)
- TNFSF9 (TNF superfamily member 9)
- TSPYL2 (TSPY like 2)
- VEGFA (vascular endothelial growth factor A)
- VEGFC (vascular endothelial growth factor C)
- ZIC2 (Zic family zinc finger 2)
- ZNF296 (zinc finger protein 296)
- ZNF425 (zinc finger protein 425)
- ZNF574 (zinc finger protein 574)

Down-regulated or lower (137):
AGL PARP14 PARVA AGMAT RAB33B CAND1 AQP3 C1R SMARCA1 IFT81 RPS6KA5 SLC2A13 SPIRE2 EPS8L1 VSIG2 WDR7 TASOR CASP9 KRT17 DTWD2 PLOD2 AHCYL1 ADI1 MAP7 TTC7A
WIPF1 INSL4 TMT1B CHGA MIS18BP1 CXCL16 MAP2K6 SELENOP SELENBP1 SORBS2 TRIM31 MCU PPP6R3 NDRG3 C1S CFH FOXN3 RBM27 VWA5A BOD1L1 UHRF2 SLC7A2 RCN1 PDE1A RAB27B
NCCRP1 PHEX SNAP25 COL15A1 TMPRSS3 KCNQ1 HHIPL2 STARD13 TMOD1 TEKTIP1 PRMT7 ZDHHC2 CAMK2G ENTPD8 FIRRM KMT2E FBXO11 PPP1CB USH1C KLHL24 CARD14 NOTCH3 CNOT6L TAF9B WDHD1
PDCD4 SCAI ALPP COL4A4 ELOVL3 LRP11 TJP2 BAG1 CMIP SPON2 ANXA8L1 MAPK4 CLSTN3 KIF11 DOCK8 SLC45A4 ANXA6 SMAP1 POLE2 KNTC1 VASH2 ACVR2B COL1A1 PHIP TMOD3
TFF1 RAB42 MYLK3 NCAPG ANO2 MYO5C PXMP2 TOP2B NPAT IL27RA RNF182 MSH2 MGAT5B PLCXD2 COL9A3 METTL9 ERBB3 BASP1 FAAH2 CPM TBL1XR1 MCTP1 PMF1-BGLAP COX6B2 GNB4
TGFBR1 MYO15B SASS6 POU2F1 DEPDC1 MCF2L CD24 ZNF618 ATP1B3 HLA-DMA FOXF2 GLIS3

Study: GSE181492
